GSE122425_1_v_0_nsun2_human
Homo sapiens, Harmonizome dataset RummaGEO Gene Perturbation Signatures

wt strain hek293 passages 8 12 kidney vs nsun2 ko strain hek293 passages 8 12 kidney (RummaGEO, )

Study: GSE122425
Link: https://rummageo.com/term-search?q=GSE122425
Set type: gene perturbation
Association: gene-gene perturbation associations by differential expression of genes across RNA-seq samples from NCBI GEO
Measurement: gene expression by RNA-seq

Increased expression (558):
ABCA8, ABCC2, ABCC9, ABHD5, ABRACL, ACSS3, ADAMTS20, ADAMTS4, ADGRB3, ADORA2B, ADRB2, AFAP1L1, AGGF1, AGTR1, AIF1, AKR1C2, ALDH1A1, ALDH1A2, ALDOC, AMHR2, ANGPTL1, ANKLE1, ANKRD24, ANKRD31, ANKRD34A,
ANXA6, AOC2, AOC3, AP3B1, APEX2, ARHGAP36, ARHGEF7, ARID3A, ARL15, ARL4D, ARMCX6, ARRDC3, ARRDC4, ARSK, ART3, ASCL1, ASF1B, ASIC4, ATG12, ATG4A, AZGP1, BCHE, BEX2, BEX4, BEX5,
BLMH, BLOC1S2, BMERB1, BORCS8-MEF2B, BRD8, BRME1, BST2, BTN2A2, BTNL8, BTNL9, C16orf89, C19orf38, C1orf54, CA10, CA14, CALHM5, CALM1, CAPN3, CAPN6, CARD6, CASP10, CBLN1, CCDC184, CCDC80, CCL8,
CCNB1, CD101, CD1D, CD70, CD83, CDC42SE2, CDH18, CDH20, CDKL3, CDX2, CENPH, CERS1, CFAP20DC, CFC1, CFHR3, CFI, CHAF1A, CHL1, CHRDL1, CINP, CKMT1B, CLDN15, CNRIP1, CNTN1, CNTN5,
COL3A1, COL8A1, COL9A1, COL9A3, CORO1A, CPT1C, CRIP3, CROT, CRTAC1, CRYBA4, CSNK1A1, CSRP2, CYP24A1, CYP39A1, CYP3A4, CYP3A5, CYSTM1, CYYR1, DBN1, DBX2, DDA1, DDAH2, DDIT4L, DDX24, DEF6,
DEPDC1B, DGAT2, DGLUCY, DHFR, DIRAS1, DISP1, DMRTC2, DNAJA4, DNAJB1, DNAJC15, DNAJC18, DOC2B, DOK6, DRC5, DUSP6, DYNC1I1, ECSCR, EDNRB, EGF, EGLN3, EID3, ELL3, ENPP3, ERGIC1, ESRRG,
ETF1, EXO1, EZR, FAM135B, FCGR2A, FCHSD1, FGF10, FGFBP1, FILIP1, FIRRM, FOLH1, FOXN4, FTCD, FXYD6-FXYD2, FZD10, GABRA4, GABRA5, GABRB1, GABRE, GABRG3, GADD45A, GAL3ST4, GALNT15, GALNTL6, GAS2L2,
GBP2, GCNT2, GJA1, GJA5, GJB2, GLDN, GLIPR1, GLO1, GMNC, GNPDA1, GON7, GPC3, GPR183, GPR22, GPR85, GPX3, GRAMD2B, GREM2, GRIK3, GSTA2, GTPBP3, H1-0, HBEGF, HCLS1, HEPH,
HILPDA, HLA-B, HLA-DMB, HLA-DOB, HLA-DPA1, HLA-DRB1, HLA-DRB5, HNF4G, HNRNPA0, HNRNPC, HNRNPH1, HOGA1, HOXA1, HOXA5, HOXB13, HOXB6, HOXC13, HSD17B4, HSP90AA1, HSPA1A, HSPA1B, HSPA1L, HSPA2, HSPA4, HSPA8,
HSPA9, HSPB1, HSPB3, ID3, IFI27, IFI27L2, IFI44, IFI44L, IFIT1, IFITM1, IGFBP5, IGFBPL1, IGSF1, IL17RE, IL1A, IL20RB, IL27RA, IL3RA, IP6K3, IQCB1, ISG20, ISLR, ITGA8, ITIH5, JADE2,
JPT1, KCNA4, KCNJ8, KCNK2, KCTD16, KDF1, KHDC1L, KIAA1191, KIAA2012, KIF20A, KIF2C, KIFC1, KLC1, KLRC2, KPNA2, KRT13, KRTAP19-1, KRTAP19-5, KRTCAP2, LGALS3, LIMK2, LIN28B, LMNB1, LOC107985101, LPCAT1,
LRATD1, LRRTM4, LSM2, LY6G6F, LY6K, MACROH2A1, MAD2L1BP, MADCAM1, MAGEH1, MARCHF3, MBOAT1, MEX3A, MLLT11, MOAP1, MOXD1, MTCH1, MTRF1L, MYBPC1, MYBPHL, MYZAP, NALF1, NAP1L2, NCALD, NCAPH, NCF1,
NEFM, NELL2, NGRN, NIM1K, NLGN3, NLN, NLRC3, NOVA1, NPB, NPPC, NPTX2, NR1I3, NR2F1, NSG1, NTM, NTMT2, NUSAP1, NWD2, ODAD3, OLFM2, OPRK1, OR11H7, OR2AG1, OR51E1, OTUB2,
P2RX2, P2RX7, P4HA2, PALMD, PARD3, PCBP4, PCDH10, PCDHA10, PCDHA4, PCDHB10, PCDHB2, PCDHB4, PCDHB7, PCGF3, PCSK2, PCTP, PDE1C, PDE3A, PDZD7, PELO, PFKP, PGBD1, PGF, PGK1, PIK3R1,
PIK3R3, PIKFYVE, PLA2G4A, PLAC1, PLAC8, PLAC8L1, PLCH2, PLD5, PLEKHG4B, PLIN3, PLPP2, PLPPR1, PLPPR3, PMEL, POU5F1, PPEF1, PPFIA4, PPP1R1C, PPP2CA, PPP4R3A, PRELID2, PRIM2, PRKAG2, PRKCH, PRPH2,
PRR16, PSMB2, PSMB9, PSMC1, PSMC2, PSMD11, PSMD12, PSPN, PTCHD4, PTGER3, PTPRU, PYGL, QPRT, QRFPR, R3HCC1L, RAB3A, RAB7A, RAB8A, RAG2, RANBP17, RARS1, RASGRP3, RASL11A, RASSF3, RBFOX3,
RBM8A, RBMS3, REEP2, RERG, REXO2, RFESD, RFPL2, RGS9BP, RNASE1, RNASEH2A, RNF141, RNF145, ROBO2, RORB, S100Z, SAR1A, SDSL, SEC14L2, SELENBP1, SERPINA5, SERPINA6, SETD3, SF3B1, SFXN1, SGCZ,
SGK1, SGTA, SHD, SHISAL2B, SKA3, SLC13A4, SLC16A4, SLC1A3, SLC25A20, SLC35G2, SLC45A3, SLC48A1, SLC8A1, SLC9A9, SLITRK3, SLITRK5, SMAD6, SMIM3, SMPX, SNCAIP, SNCG, SNX24, SOX11, SPC24, SPINK7,
SQOR, SSBP2, SSTR1, ST8SIA1, ST8SIA4, STC1, STEAP1B, STING1, STMND1, STOML3, STXBP2, STXBP5L, SUGP2, SULT1A1, SUPT3H, SYNGAP1, SYT1, SYT10, TAC3, TAFA5, TBX19, TBXT, TCF19, TCHH, TCP1,
TDG, TDO2, TDP2, TENT5B, TENT5C, TEX19, TEX22, THSD8, TKTL1, TMEM100, TMEM132B, TMEM221, TMEM242, TMEM243, TMEM269, TMEM272, TMEM38A, TMPRSS13, TMT1A, TNNI3, TNNT1, TPD52L1, TPM4, TRAF3IP3, TRAIP,
TRAM1L1, TRIM10, TRIM15, TRIM26, TRIM7, TTC1, TTLL3, TUBA1A, TUBA1C, TUBB, TUBB2A, TUBB2B, TUBB6, TXNIP, UBE2D2, UBE2D3, UBR7, ULBP2, USH1C, UTP15, VDAC1, WDR20, WDR41, WNT8A, XYLT1,
YJU2B, ZBED8L, ZCCHC12, ZCCHC9, ZDHHC11B, ZDHHC22, ZFP14, ZFP62, ZIC3, ZNF136, ZNF14, ZNF140, ZNF184, ZNF227, ZNF23, ZNF266, ZNF44, ZNF540, ZNF558, ZNF559-ZNF177, ZNF563, ZNF57, ZNF695, ZNF705G, ZNF730,
ZNF738, ZNF77, ZNF799, ZNF823, ZNF839, ZNF879, ZNF883, ZWINT

Decreased expression (742):
SHPK, WDR5, ALDH4A1, ST14, TMEM143, WNT6, CFAP300, ATOSB, SHE, DNAJB5, ADAMTS8, SLC6A11, DENND5A, VPS35L, DNAJC3, TRIM5, SFRP5, TCIRG1, MPZL3, ECHDC3, ZNF532, KCNK15, HEATR3, CHADL, CDC50B,
TMEM59L, SEC24D, AKT1S1, PLPP5, SLC25A45, TAF11L12, DACT1, CFC1B, LMNTD2, IGFBP4, SLC1A4, ALAD, MUSK, MLEC, C2CD4A, ORAI2, SIPA1L2, HYOU1, NSUN2, ADRA2A, RYR1, PRSS3, NAA35, NAPSA, CDK20,
ZFP92, PSPH, C1QTNF5, MRPL49, PSAT1, NUCB1, GPR50, LAD1, GNE, PSKH1, ZDHHC13, HDHD2, PRR18, ZNF202, PERM1, GATA5, SLC7A3, LZTS1, RABGAP1, BHLHA15, ZNF805, RAB39B, INAFM1, POLD3, H2BC12,
RTEL1, SH2D5, CNTNAP3, VSIG2, CCDC8, SCD, TESK1, UPRT, RABL2B, SLC3A2, IDI1, GLG1, MARK2, PNMA2, ONECUT3, DDIT4, KLK13, PPP2R1B, SYTL4, DPP7, CNOT12, KIFC3, TRIM49, MAPK15, SHROOM4,
ATE1, MEIS3, RECK, NFATC4, NCAM1, EQTN, LMBR1, FANCG, TM7SF2, DTD2, ARHGEF1, EARS2, CYB561, TSC22D3, SLC22A31, LRRC56, CNOT3, DNPEP, SLC2A6, RAB22A, COL7A1, JDP2, CAVIN1, RAD23B, LIPG,
TTC17, SALL4, LDLRAD4, GK5, SYS1, ANO9, CSTPP1, KDELR2, TNFRSF19, THRA, SREBF2, PAPLN, QSOX2, EHD1, ZDHHC12, DPM2, MED25, PLCD1, HTRA1, FBF1, CACNG6, CNTNAP3B, PPP1R26, PRELID3A, CTC1,
MKX, HR, ASXL1, FYRD1, NSMAF, FN1, DYRK1B, SLC43A1, INPPL1, SLC47A1, PCSK9, DHCR24, ERO1B, MTHFSD, MAOB, ACR, FICD, RRAS2, MMP28, SOX8, RNF26, CRY2, MOB3B, ARFGAP2, ZNF75D,
FHIP1B, PPP6C, TMEM25, ST8SIA6, CEBPB, PID1, CERCAM, GAS2L1, GSAP, PAAF1, PTBP3, FANCF, GLYCTK, TEX261, ISLR2, FBXL7, RIC1, SMPD1, FAM174B, DPY19L3, PCSK7, SQLE, SYVN1, TLE1, QSOX1,
ALG2, POLD4, ATG13, WIPI1, TMEM178A, PPP6R3, VIPAS39, ZNF586, ZNF407, LOC102724560, SPIRE1, CDK2AP2, CARS1, PSMD5, LHX1, RAPGEF1, EPN1, CEMIP2, CARD11, RGPD1, TTC12, ZBTB44, UCP1, PAX6, TBC1D13,
TPGS2, TAF11L14, B3GALT4, FDFT1, L3MBTL1, FADS2, SOX3, NKAPD1, PNMA1, PLA2R1, FUT4, ARCN1, TMEM231, GABRQ, SLC1A5, MTHFD2, ALG12, MAP1LC3A, SSU72L2, ETS1, TMEM132A, HSD17B7, SLC25A51, EIF4E3, PARP12,
LRP2, WT1, VLDLR, SEC23B, STX17, AGMAT, SSR3, DHCR7, PIGO, SLC1A2, RIMBP3B, AACS, PIGV, H2AJ, OSBP, ACOT2, TAF11L11, NXPH2, B3GALT1, RARRES1, FKRP, ERCC2, CRB3, ZNF584, EFEMP1,
HBP1, PARVA, APLP2, DENND1C, MMP14, C2CD4B, ANKRD27, LAMA1, GFY, PLCB3, KIAA1958, SYK, FIZ1, CCKBR, S1PR1, LMX1A, ARSG, STS, OPA3, FIBIN, TAF4B, ZER1, TGFB1, EPHX2, TUT1,
TRABD2A, NTNG2, CDKN2B, MSMO1, SPATA25, BTC, DGKK, HID1, NUP188, BDH1, DPP3, SKAP1, SGPL1, ENOSF1, USP40, LRRC8A, ABCG1, CRELD2, DMRT2, LENG8, EXT2, SIX5, NAA40, ANKRD42, IGSF9,
SPNS1, TPD52L2, GPC5, PI4K2A, CIZ1, TXNDC11, USP17L22, ESRP1, USP28, RNF214, RPS6KA2, AMPH, KLF14, MAP6, TP53, XRN2, NSMF, LIPE, STX5, RNF151, TM9SF1, RTN1, MAPK8IP1, AGBL2, IL12RB2,
MKRN3, CAPN1, SYT12, PROC, MBOAT7, POMT2, DCPS, CDH8, PKN3, MYO3A, FZD4, FN3K, GAS1, MBD3L2, NEFH, ZNF132, TRIM49C, PCDHB11, TMED10, RPS6KA4, FBXO4, ALDH6A1, ACOX3, SNTB1, VPS37C,
EXOSC2, TIMM10B, SEL1L, FAM162B, CA7, GBGT1, CTSF, TNFRSF10C, RSKR, SURF4, GLB1L3, IDNK, TRIB3, PNMA8B, CYP2J2, INSIG1, MIMS2, INHBB, SRPRA, AKNA, CTNND2, CPXM1, EVC2, PDIA4, PRAMEF14,
THAP12, SLC29A2, TKFC, IPO4, TMX4, PCYT2, RFLNA, ATL3, ASNS, KLK1, SSU72L6, EPB41L4B, CCDC9, MAP3K11, H2AC6, MZF1, KDELR1, TXNDC5, CDK5RAP2, VPS51, B4GAT1, FCHSD2, TSPOAP1, C3orf80, PCK2,
PTRH1, GMPPB, CALCOCO1, BMF, AJUBA, ACOT1, TMEM41B, PARP14, GALT, RAB5B, SULF1, RAB6A, DOLPP1, COL5A1, TWSG1, RTN4RL2, ARHGEF40, RBL1, GPR173, TBC1D20, ST3GAL2, EIF3F, DHX40, SLC31A1, IGHMBP2,
VEGFB, EHMT1, DNAJC25, GPR135, PDGFD, DNAAF3, OSBPL5, H4C15, SLC6A9, PYGB, GLYAT, GCNT1, SPATA31G1, KDSR, GPT2, ORAI3, CPNE1, SEC61A1, GDF6, FOXC2, TRIM48, PITPNM1, PTCHD1, TDRD7, ARMCX1,
SLC7A5, NPIPA8, GSK3A, SEC14L6, SYMPK, GOLGA1, SRSF8, SMAD4, PYCR1, HSPA5, SP9, CTSD, SPON1, TBC1D17, H2BC26, H3C7, POLE3, SUSD1, NCAPD3, NRK, UGDH, CYP51A1, NLRX1, FBXW2, SNX21,
EDEM1, SBF2, BRD9, ZNF491, MTMR4, IFT140, RBBP9, MDFI, TLCD5, CCDC106, MID1IP1, OXER1, BBLN, C16orf86, SLC9A8, DDB1, STIM1, PIGT, PLBD1, EFEMP2, ACP2, XPOT, FJX1, GSN, EIF4G2,
C20orf204, OTX2, RGL3, PTGER2, CDH23, MTDH, LPAR1, TMEM218, MIGA2, VSTM2L, SCUBE2, ACAD8, PNMA8A, HNF1B, FBXL22, ANKRD18A, LAMB1, SMIM10L2B, BCKDHA, RRBP1, COL9A2, PPP1R37, TMOD1, TUB, IFT122,
ARHGAP35, BMP2, KCNQ1, MRM1, MCTS2, UBE2C, CRELD1, LOXL2, ARAP1, RRP8, HEXA, ASS1, CLDN7, WASHC5, TRIM44, P2RX5, STX16, C10orf143, PUDP, BLOC1S3, DNHD1, MAP4K2, RHOD, H2BC11, TMEM268,
CLPTM1, RGS3, CADM1, ZFP3, BRD3OS, TES, PPP1R14A, ANKS6, GLDC, DDIT3, INTS5, AK8, TUBGCP3, RAB14, FGF21, H3-7, SLC27A4, DRD1, SLFN11, POMC, PRR5L, VAC14, NAAA, ARL2BP, COL2A1,
MCFD2, TMEM214, NSUN7, IRF7, UBE2J1, PGAP2, NXPH4, SREBF1, STRN4, XBP1, ZFTA, ATP6V0A2, GANAB, DERL3, TMEM26, GARNL3, RWDD2B, HMGCS1, CNKSR2, GOLGA2, CEBPG, LPGAT1, DNAJC4, NGFR, RAB42,
RBL2, PLEKHN1, TRPC6, GLE1, PVR, MMP15, GLP1R, VEGFA, MADD, RALGPS1, TYMS, RIN1, CRAT, B3GALNT1, SSH3, TFAP2C, ACO1, SFRP2, HDAC6, RAMP1, VILL, CHAC1, DPAGT1, SLC71A2, FRRS1L,
NR4A1AS, HERPUD1, PRSS48, SMARCA2, ENKD1, ZDHHC24, POLA2, COQ4, FANCC, PDLIM4, CEP164, PHF19, SLC35D4, MAN1B1, ATF5, RHPN1, PDXK, SLC22A9, ACTL10, ACOT4, GJB6, SERPINH1, SNX15, CREBZF, PIGW,
MVD, ZMYND11, ASB9, SIRPA, PCDH7, EVX1, TGFB1I1, RNF113B, CD6, PPP1R15A, TRIM47, KIF3B, TPCN2, ZNF22, EHBP1L1, DAPK1, MAPK4, FUT1, GZF1, MYD88, RGS11, LDLR, C5, PAX7, SDR42E1,
BBC3, UNC93B1, UBQLN2, HAAO, PODN, TFPI2, RNF125, FOXO6, AARS1, ADORA1, MLKL, PER3, CLU, PMEPA1, PRSS16, MANF, PRSS23, RBP4, TAF7L, FOXA1, PARVB, MYL9, YPEL3, ODF2, LRRC51,
CDK9, ZNF587B, PBX3, MSTO1, RFT1, ADRA1B, ECPAS, ANKRD18B, POGLUT3, TMEM200C, SPHK2, ZPLD1, FAM120AOS, ERP44, SLC38A1, IARS1, IKBKE
